BRD-K55187425_ON-01910_HEPG2_24_h_1.11_um
Homo sapiens, Harmonizome dataset LINCS L1000 CMAP Signatures of Differentially Expressed Genes for Small Molecules

Set type: small molecule perturbation
Association: gene-small molecule associations by differential expression of gene following small molecule perturbation
Measurement: gene expression by L1000 assay

Increased expression (55):
- TPM2 (tropomyosin 2)
- TGFB1 (transforming growth factor beta 1)
- CDKN1A (cyclin dependent kinase inhibitor 1A)
- TENT5A (terminal nucleotidyltransferase 5A)
- LRP10 (LDL receptor related protein 10)
- EGR1 (early growth response 1)
- FOSL1 (FOS like 1, AP-1 transcription factor subunit)
- EHD4 (EH domain containing 4)
- NPTX2 (neuronal pentraxin 2)
- MEF2C (myocyte enhancer factor 2C)
- MAST2 (microtubule associated serine/threonine kinase 2)
- ANPEP (alanyl aminopeptidase, membrane)
- PHLDA2 (pleckstrin homology like domain family A member 2)
- SOX4 (SRY-box transcription factor 4)
- GRB10 (growth factor receptor bound protein 10)
- CCN2 (cellular communication network factor 2)
- AREG (amphiregulin)
- MEIS1 (Meis homeobox 1)
- DLK1 (delta like non-canonical Notch ligand 1)
- KRT17 (keratin 17)
- MSN (moesin)
- MAFF (MAF bZIP transcription factor F)
- TNNT1 (troponin T1, slow skeletal type)
- KIF20A (kinesin family member 20A)
- JAG1 (jagged canonical Notch ligand 1)
- IER3 (immediate early response 3)
- CSRP1 (cysteine and glycine rich protein 1)
- TAGLN (transgelin)
- TIMP1 (TIMP metallopeptidase inhibitor 1)
- THBS1 (thrombospondin 1)
- PODXL (podocalyxin like)
- VNN1 (vanin 1)
- RPS27L (ribosomal protein S27 like)
- AKAP8L (A-kinase anchoring protein 8 like)
- COL4A5 (collagen type IV alpha 5 chain)
- CCN1 (cellular communication network factor 1)
- CAPN2 (calpain 2)
- APOD (apolipoprotein D)
- ITGA6 (integrin subunit alpha 6)
- STAR (steroidogenic acute regulatory protein)
- KRT14 (keratin 14)
- S100A2 (S100 calcium binding protein A2)
- RBP1 (retinol binding protein 1)
- WT1 (WT1 transcription factor)
- FABP4 (fatty acid binding protein 4)
- CAV1 (caveolin 1)
- SFN (stratifin)
- CHIC2 (cysteine rich hydrophobic domain 2)
- TPM1 (tropomyosin 1)
- SERPINE1 (serpin family E member 1)
- ISOC1 (isochorismatase domain containing 1)
- PDGFC (platelet derived growth factor C)
- PHLDA1 (pleckstrin homology like domain family A member 1)
- GADD45A (growth arrest and DNA damage inducible alpha)
- 1060P11.3

Decreased expression (67):
- AK4 (adenylate kinase 4)
- ANG (angiogenin)
- ATP9A (ATPase phospholipid transporting 9A)
- C1S (complement C1s)
- CDCA4 (cell division cycle associated 4)
- CDK1 (cyclin dependent kinase 1)
- CEACAM5 (CEA cell adhesion molecule 5)
- CEBPA (CCAAT enhancer binding protein alpha)
- CHEK2 (checkpoint kinase 2)
- CLU (clusterin)
- COBLL1 (cordon-bleu WH2 repeat protein like 1)
- CPS1 (carbamoyl-phosphate synthase 1)
- CRIP1 (cysteine rich protein 1)
- CXCL12 (C-X-C motif chemokine ligand 12)
- CYB5A (cytochrome b5 type A)
- DBI (diazepam binding inhibitor, acyl-CoA binding protein)
- DPP4 (dipeptidyl peptidase 4)
- DTL (denticleless E3 ubiquitin protein ligase adapter)
- EIF5A (eukaryotic translation initiation factor 5A)
- FASN (fatty acid synthase)
- FGB (fibrinogen beta chain)
- GATM (glycine amidinotransferase)
- GCA (grancalcin)
- H4C3 (H4 clustered histone 3)
- HBB (hemoglobin subunit beta)
- HELLS (helicase, lymphoid specific)
- HLA-DPB1 (major histocompatibility complex, class II, DP beta 1)
- HMGA2 (high mobility group AT-hook 2)
- HMOX1 (heme oxygenase 1)
- IFI44L (interferon induced protein 44 like)
- IL1R1 (interleukin 1 receptor type 1)
- KDELR3 (KDEL endoplasmic reticulum protein retention receptor 3)
- LGR5 (leucine rich repeat containing G protein-coupled receptor 5)
- MAD2L1 (mitotic arrest deficient 2 like 1)
- MAFB (MAF bZIP transcription factor B)
- MEOX1 (mesenchyme homeobox 1)
- MMD (monocyte to macrophage differentiation associated)
- MPC2 (mitochondrial pyruvate carrier 2)
- MPO (myeloperoxidase)
- MXRA5 (matrix remodeling associated 5)
- NFKBIA (NFKB inhibitor alpha)
- PACSIN3 (protein kinase C and casein kinase substrate in neurons 3)
- PCLAF (PCNA clamp associated factor)
- PDE4B (phosphodiesterase 4B)
- PECR (peroxisomal trans-2-enoyl-CoA reductase)
- PGM1 (phosphoglucomutase 1)
- PON3 (paraoxonase 3)
- RAPGEF5 (Rap guanine nucleotide exchange factor 5)
- RFC3 (replication factor C subunit 3)
- RNASE4 (ribonuclease A family member 4)
- ROBO1 (roundabout guidance receptor 1)
- RRM2 (ribonucleotide reductase regulatory subunit M2)
- SCD (stearoyl-CoA desaturase)
- SLC27A2 (solute carrier family 27 member 2)
- SPINK5 (serine peptidase inhibitor Kazal type 5)
- SQLE (squalene epoxidase)
- TF (transferrin)
- TFPI2 (tissue factor pathway inhibitor 2)
- TM7SF2 (transmembrane 7 superfamily member 2)
- TMEM176A (transmembrane protein 176A)
- TMEM176B (transmembrane protein 176B)
- TNFRSF11B (TNF receptor superfamily member 11b)
- TOP2A (DNA topoisomerase II alpha)
- UBE2C (ubiquitin conjugating enzyme E2 C)
- VCAM1 (vascular cell adhesion molecule 1)
- ZSCAN18 (zinc finger and SCAN domain containing 18)
- ZWINT (ZW10 interacting kinetochore protein)
